# BRD-A18763547_-666_A549_24.0_h_10.0_um

Organism: Homo sapiens
Source: Harmonizome dataset LINCS L1000 CMAP Signatures of Differentially Expressed Genes for Small Molecules
Set type: small molecule perturbation
Association: gene-small molecule associations by differential expression of gene following small molecule perturbation
Measurement: gene expression by L1000 assay

Increased expression (84):
MLPH, CRISP3, DHCR7, VAT1, INHBA, TIPARP, CEACAM5, TFF1, HMGCS1, ALDOC, CYP51A1, IER5, INSIG1, FXYD3, CHAC1, JUN, KCNN4, SORT1, APOD, FDFT1, MSMO1, EBP, ITPRID2, IFI27, FOXO4,
PTPRK, GSDME, SLC2A6, MMP7, SPINT1, HMOX1, SLC39A8, SYT1, 1060P11.3, SRPX, GM2A, TSC22D3, CDKN1A, GPNMB, TLE1, GRN, CRABP2, GFPT1, LAMP2, NT5E, TRIB3, DUSP4, IRF9, PTGS2, TNS1,
TXNIP, KLF4, DDIT4, CTSD, MGLL, SERPINB2, WIPI1, ARHGEF2, SYNJ2, LSS, SLC7A11, LDLR, STK26, PRUNE2, CEACAM6, PLCB4, NACC2, SQLE, SLC12A2, NSDHL, GABRP, SCD, ARMCX1, NPC1, TPP1,
HMGCR, LARP6, LDOC1, RRBP1, CYP1B1, ELOVL6, IPO13, FDPS, PTGIS

Decreased expression (65):
- LYZ (lysozyme)
- CCNF (cyclin F)
- CDCA3 (cell division cycle associated 3)
- PLEKHJ1 (pleckstrin homology domain containing J1)
- TAGLN (transgelin)
- PLA2G2A (phospholipase A2 group IIA)
- HES1 (hes family bHLH transcription factor 1)
- PBK (PDZ binding kinase)
- ZWINT (ZW10 interacting kinetochore protein)
- TGFBR2 (transforming growth factor beta receptor 2)
- CDC25A (cell division cycle 25A)
- PRC1 (protein regulator of cytokinesis 1)
- LMNB2 (lamin B2)
- CDK1 (cyclin dependent kinase 1)
- HOXC6 (homeobox C6)
- ODC1 (ornithine decarboxylase 1)
- CDC20 (cell division cycle 20)
- PRDX2 (peroxiredoxin 2)
- TACC3 (transforming acidic coiled-coil containing protein 3)
- RRM2 (ribonucleotide reductase regulatory subunit M2)
- LSM3 (LSM3 homolog, U6 small nuclear RNA and mRNA degradation associated)
- CENPU (centromere protein U)
- IMPA2 (inositol monophosphatase 2)
- MAD2L1 (mitotic arrest deficient 2 like 1)
- NETO2 (neuropilin and tolloid like 2)
- CKS2 (CDC28 protein kinase regulatory subunit 2)
- PLK1 (polo like kinase 1)
- TCIM (transcriptional and immune response regulator)
- BIRC5 (baculoviral IAP repeat containing 5)
- BAD (BCL2 associated agonist of cell death)
- CEBPD (CCAAT enhancer binding protein delta)
- H2AX (H2A.X variant histone)
- TMEM14A (transmembrane protein 14A)
- CCNB2 (cyclin B2)
- F2R (coagulation factor II thrombin receptor)
- RPA3 (replication protein A3)
- UCP2 (uncoupling protein 2)
- UBE2C (ubiquitin conjugating enzyme E2 C)
- DTL (denticleless E3 ubiquitin protein ligase adapter)
- AK1 (adenylate kinase 1)
- CCNA2 (cyclin A2)
- TPX2 (TPX2 microtubule nucleation factor)
- RNASEH2A (ribonuclease H2 subunit A)
- PTTG1 (PTTG1 regulator of sister chromatid separation, securin)
- ID1 (inhibitor of DNA binding 1)
- RRM1 (ribonucleotide reductase catalytic subunit M1)
- AURKB (aurora kinase B)
- HMGB2 (high mobility group box 2)
- ITGAE (integrin subunit alpha E)
- GPX3 (glutathione peroxidase 3)
- MYCBP (MYC binding protein)
- PSPH (phosphoserine phosphatase)
- CKS1B (CDC28 protein kinase regulatory subunit 1B)
- NUSAP1 (nucleolar and spindle associated protein 1)
- CCN1 (cellular communication network factor 1)
- CACYBP (calcyclin binding protein)
- PCLAF (PCNA clamp associated factor)
- S100A10 (S100 calcium binding protein A10)
- FEN1 (flap structure-specific endonuclease 1)
- KRT10 (keratin 10)
- MELK (maternal embryonic leucine zipper kinase)
- FANCI (FA complementation group I)
- TOP2A (DNA topoisomerase II alpha)
- NCAPG2 (non-SMC condensin II complex subunit G2)
- CXCL14 (C-X-C motif chemokine ligand 14)
